# BRD-K32896438_-666_MCF7_6.0_h_10.0_um

Organism: Homo sapiens
Source: Harmonizome dataset LINCS L1000 CMAP Signatures of Differentially Expressed Genes for Small Molecules
Set type: small molecule perturbation
Association: gene-small molecule associations by differential expression of gene following small molecule perturbation
Measurement: gene expression by L1000 assay

Increased expression (28):
- 1060P11.3
- APOLD1 (apolipoprotein L domain containing 1)
- ATF3 (activating transcription factor 3)
- BTG1 (BTG anti-proliferation factor 1)
- CXCL8 (C-X-C motif chemokine ligand 8)
- DNAJB1 (DnaJ heat shock protein family (Hsp40) member B1)
- EXOSC4 (exosome component 4)
- GADD45B (growth arrest and DNA damage inducible beta)
- H1-2 (H1.2 linker histone, cluster member)
- H2AC8 (H2A clustered histone 8)
- H2BC5 (H2B clustered histone 5)
- H2BC8 (H2B clustered histone 8)
- HSPA1A (heat shock protein family A (Hsp70) member 1A)
- JUN (Jun proto-oncogene, AP-1 transcription factor subunit)
- JUNB (JunB proto-oncogene, AP-1 transcription factor subunit)
- KLF2 (KLF transcription factor 2)
- KLF4 (KLF transcription factor 4)
- KLF6 (KLF transcription factor 6)
- LEF1 (lymphoid enhancer binding factor 1)
- MAPKAPK5 (MAPK activated protein kinase 5)
- MYC (MYC proto-oncogene, bHLH transcription factor)
- NFIL3 (nuclear factor, interleukin 3 regulated)
- NOTCH2NLA (notch 2 N-terminal like A)
- PCK2 (phosphoenolpyruvate carboxykinase 2, mitochondrial)
- SERPINA1 (serpin family A member 1)
- TNFAIP6 (TNF alpha induced protein 6)
- TSC22D3 (TSC22 domain family member 3)
- VCAN (versican)

Decreased expression (13):
- AZGP1 (alpha-2-glycoprotein 1, zinc-binding)
- PAX5 (paired box 5)
- MEIS2 (Meis homeobox 2)
- PEG10 (paternally expressed 10)
- ACTG2 (actin gamma 2, smooth muscle)
- CXCL13 (C-X-C motif chemokine ligand 13)
- HLA-DQA1 (major histocompatibility complex, class II, DQ alpha 1)
- SDC1 (syndecan 1)
- ADH1B (alcohol dehydrogenase 1B (class I), beta polypeptide)
- CXCL12 (C-X-C motif chemokine ligand 12)
- FHOD3 (formin homology 2 domain containing 3)
- STK26 (serine/threonine kinase 26)
- HLA-DQB1 (major histocompatibility complex, class II, DQ beta 1)
